Organism: Homo sapiens
Source: Enrichr library LINCS L1000 Chem Pert
Set type: genes differentially expressed after treatment with a drug or compound
Resource: https://clue.io/

Up-regulated or higher (117):
- ABCA1 (ATP binding cassette subfamily A member 1)
- ABCA5 (ATP binding cassette subfamily A member 5)
- ABI2 (abl interactor 2)
- ACKR4 (atypical chemokine receptor 4)
- ACO2 (aconitase 2)
- AIPL1 (AIP like 1 HSP90 co-chaperone)
- AKR1C2 (aldo-keto reductase family 1 member C2)
- ALG12 (ALG12 alpha-1,6-mannosyltransferase)
- ANK1 (ankyrin 1)
- APOC4 (apolipoprotein C4)
- ARHGAP28 (Rho GTPase activating protein 28)
- ARHGAP6 (Rho GTPase activating protein 6)
- ASGR2 (asialoglycoprotein receptor 2)
- ATF5 (activating transcription factor 5)
- ATOSB (atos homolog B)
- BAP1 (BRCA1 associated deubiquitinase 1)
- BAX (BCL2 associated X, apoptosis regulator)
- BBIP1 (BBSome interacting protein 1)
- BEST2 (bestrophin 2)
- BIRC2 (baculoviral IAP repeat containing 2)
- BMP15 (bone morphogenetic protein 15)
- C1orf116 (chromosome 1 open reading frame 116)
- C2CD2L (C2CD2 like)
- CA12 (carbonic anhydrase 12)
- CACYBP (calcyclin binding protein)
- CAMK2B (calcium/calmodulin dependent protein kinase II beta)
- CAPN10 (calpain 10)
- CBFA2T2 (CBFA2/RUNX1 partner transcriptional co-repressor 2)
- CCND2 (cyclin D2)
- CCNF (cyclin F)
- CCR1 (C-C motif chemokine receptor 1)
- CELF1 (CUGBP Elav-like family member 1)
- CEP104 (centrosomal protein 104)
- CHRDL1 (chordin like 1)
- CIZ1 (CDKN1A interacting zinc finger protein 1)
- CLEC4A (C-type lectin domain family 4 member A)
- CLTA (clathrin light chain A)
- COL1A1 (collagen type I alpha 1 chain)
- COL2A1 (collagen type II alpha 1 chain)
- COMT (catechol-O-methyltransferase)
- CORO1A (coronin 1A)
- CRISP1 (cysteine rich secretory protein 1)
- CTRL (chymotrypsin like)
- CYLD (CYLD lysine 63 deubiquitinase)
- DEFB1 (defensin beta 1)
- DHX38 (DEAH-box helicase 38)
- DR1 (down-regulator of transcription 1)
- DSG2 (desmoglein 2)
- DYRK2 (dual specificity tyrosine phosphorylation regulated kinase 2)
- EEA1 (early endosome antigen 1)
- EI24 (EI24 autophagy associated transmembrane protein)
- EIF2B3 (eukaryotic translation initiation factor 2B subunit gamma)
- EIF4EBP2 (eukaryotic translation initiation factor 4E binding protein 2)
- EP400 (E1A binding protein p400)
- EPOR (erythropoietin receptor)
- ESM1 (endothelial cell specific molecule 1)
- FERMT2 (FERM domain containing kindlin 2)
- FSD1 (fibronectin type III and SPRY domain containing 1)
- GAPDH (glyceraldehyde-3-phosphate dehydrogenase)
- GGCX (gamma-glutamyl carboxylase)
- GNB5 (G protein subunit beta 5)
- GRIN1 (glutamate ionotropic receptor NMDA type subunit 1)
- GTF2H3 (general transcription factor IIH subunit 3)
- GYPA (glycophorin A (MNS blood group))
- GYS1 (glycogen synthase 1)
- H2BC4 (H2B clustered histone 4)
- H2BC8 (H2B clustered histone 8)
- HACD3 (3-hydroxyacyl-CoA dehydratase 3)
- HIC2 (HIC ZBTB transcriptional repressor 2)
- HIGD1B (HIG1 hypoxia inducible domain family member 1B)
- HIGD2A (HIG1 hypoxia inducible domain family member 2A)
- HK1 (hexokinase 1)
- HK2 (hexokinase 2)
- HNRNPH2 (heterogeneous nuclear ribonucleoprotein H2)
- HOMER2 (homer scaffold protein 2)
- HS2ST1 (heparan sulfate 2-O-sulfotransferase 1)
- IDH3A (isocitrate dehydrogenase (NAD(+)) 3 catalytic subunit alpha)
- INKA2 (inka box actin regulator 2)
- ITPR1 (inositol 1,4,5-trisphosphate receptor type 1)
- JAG2 (jagged canonical Notch ligand 2)
- JMJD7 (jumonji domain containing 7)
- KCNK1 (potassium two pore domain channel subfamily K member 1)
- KLHL27 (kelch like family member 27)
- LEPR (leptin receptor)
- LETM1 (leucine zipper and EF-hand containing transmembrane protein 1)
- LOC145678
- MAP2K5 (mitogen-activated protein kinase kinase 5)
- MEAK7 (MTOR associated protein MEAK7)
- MOG (myelin oligodendrocyte glycoprotein)
- MRM1 (mitochondrial rRNA methyltransferase 1)
- NAXD (NAD(P)HX dehydratase)
- NFIB (nuclear factor I B)
- NOTCH1 (notch receptor 1)
- ODAD2 (outer dynein arm docking complex subunit 2)
- ODR4 (odr-4 GPCR localization factor homolog)
- OXA1L (OXA1L mitochondrial inner membrane insertase)
- OXSR1 (oxidative stress responsive kinase 1)
- P2RY13 (purinergic receptor P2Y13)
- P2RY14 (purinergic receptor P2Y14)
- P4HA2 (prolyl 4-hydroxylase subunit alpha 2)
- PRDX3 (peroxiredoxin 3)
- PRKAR1A (protein kinase cAMP-dependent type I regulatory subunit alpha)
- PTPN21 (protein tyrosine phosphatase non-receptor type 21)
- RAD50 (RAD50 double strand break repair protein)
- RASA1 (RAS p21 protein activator 1)
- RASL12 (RAS like family 12)
- RELB (RELB proto-oncogene, NF-kB subunit)
- SGCB (sarcoglycan beta)
- SHTN1 (shootin 1)
- SIGLEC8 (sialic acid binding Ig like lectin 8)
- SKP1 (S-phase kinase associated protein 1)
- SLC27A3 (solute carrier family 27 member 3)
- SPICE1 (spindle and centriole associated protein 1)
- SZRD1 (SUZ RNA binding domain containing 1)
- TAF1A (TATA-box binding protein associated factor, RNA polymerase I subunit A)
- TCTA (T cell leukemia translocation altered)
- ZNF821 (zinc finger protein 821)

Down-regulated or lower (83):
- ABCE1 (ATP binding cassette subfamily E member 1)
- ABHD2 (abhydrolase domain containing 2, acylglycerol lipase)
- ACHE (acetylcholinesterase (Yt blood group))
- ACTL7A (actin like 7A)
- ADRA1A (adrenoceptor alpha 1A)
- ALDOA (aldolase, fructose-bisphosphate A)
- ARHGAP15 (Rho GTPase activating protein 15)
- ATP6V1D (ATPase H+ transporting V1 subunit D)
- CAPRIN1 (cell cycle associated protein 1)
- CASC3 (CASC3 exon junction complex subunit)
- CASP3 (caspase 3)
- CD6 (CD6 molecule)
- CHRNA5 (cholinergic receptor nicotinic alpha 5 subunit)
- CLIC3 (CLIC family member 3)
- CLINT1 (clathrin interactor 1)
- CLN5 (CLN5 lysosomal BMP synthase)
- CNDP2 (carnosine dipeptidase 2)
- CTDP1 (CTD phosphatase 1)
- CUL9 (cullin 9)
- CYLD (CYLD lysine 63 deubiquitinase)
- DDT (D-dopachrome tautomerase)
- DHRS2 (dehydrogenase/reductase 2)
- DICER1 (dicer 1, ribonuclease III)
- DMAC2L (distal membrane arm assembly component 2 like)
- DPP6 (dipeptidyl peptidase like 6)
- DTNA (dystrobrevin alpha)
- EML3 (EMAP like 3)
- EPS8 (EGFR pathway substrate 8, signaling adaptor)
- ERC2 (ELKS/RAB6-interacting/CAST family member 2)
- FAT1 (FAT atypical cadherin 1)
- FGF2 (fibroblast growth factor 2)
- FKBP4 (FKBP prolyl isomerase 4)
- FN1 (fibronectin 1)
- FOXG1 (forkhead box G1)
- FRS3 (fibroblast growth factor receptor substrate 3)
- GABRR2 (gamma-aminobutyric acid type A receptor subunit rho2)
- GART (phosphoribosylglycinamide formyltransferase, phosphoribosylglycinamide synthetase, phosphoribosylaminoimidazole synthetase)
- GFER (growth factor, augmenter of liver regeneration)
- GFPT1 (glutamine--fructose-6-phosphate transaminase 1)
- HAVCR1 (hepatitis A virus cellular receptor 1)
- HDLBP (high density lipoprotein binding protein)
- HFE (homeostatic iron regulator)
- HNF4A (hepatocyte nuclear factor 4 alpha)
- HSPH1 (heat shock protein family H (Hsp110) member 1)
- HTR3A (5-hydroxytryptamine receptor 3A)
- IGHM (immunoglobulin heavy constant mu)
- ITSN1 (intersectin 1)
- KLHL21 (kelch like family member 21)
- MACF1 (microtubule actin crosslinking factor 1)
- MELK (maternal embryonic leucine zipper kinase)
- MRPL19 (mitochondrial ribosomal protein L19)
- NCK2 (NCK adaptor protein 2)
- NIPSNAP1 (nipsnap homolog 1)
- NOS2 (nitric oxide synthase 2)
- NPBWR2 (neuropeptides B and W receptor 2)
- NTRK2 (neurotrophic receptor tyrosine kinase 2)
- NUDT7 (nudix hydrolase 7)
- PKLR (pyruvate kinase L/R)
- PLXNA1 (plexin A1)
- PMP22 (peripheral myelin protein 22)
- PROS1 (protein S)
- PTPRJ (protein tyrosine phosphatase receptor type J)
- RAP2A (RAP2A, member of RAS oncogene family)
- RBM6 (RNA binding motif protein 6)
- RFX1 (regulatory factor X1)
- RFX5 (regulatory factor X5)
- RPL18 (ribosomal protein L18)
- SH3BP5 (SH3 domain binding protein 5)
- SIKE1 (suppressor of IKBKE 1)
- SLC22A1 (solute carrier family 22 member 1)
- SLC3A2 (solute carrier family 3 member 2)
- SMYD3 (SET and MYND domain containing 3)
- SPN (sialophorin)
- SSTR3 (somatostatin receptor 3)
- SUZ12 (SUZ12 polycomb repressive complex 2 subunit)
- TANC2 (tetratricopeptide repeat, ankyrin repeat and coiled-coil containing 2)
- TBC1D1 (TBC1 domain family member 1)
- TOMM70 (translocase of outer mitochondrial membrane 70)
- UBR7 (ubiquitin protein ligase E3 component n-recognin 7)
- VPS72 (vacuolar protein sorting 72 homolog)
- ZNF586 (zinc finger protein 586)
- ZSCAN18 (zinc finger and SCAN domain containing 18)
- ZSCAN2 (zinc finger and SCAN domain containing 2)

Set: CPC006 A673 6H-ku 0060648 trihydrochloride-10.0
